Set: TTLL13
Species: Homo sapiens
Database: Harmonizome dataset CM4AI KOLF21J CRISPRi Gene Perturbation Atlas
Description: tubulin tyrosine ligase like 13 (NCBI Entrez Gene Database, 440307)
Set type: gene perturbation
Association: gene-gene perturbation associations by differential expression of gene A following perturbation of gene B
Measurement: gene expression by RNA-seq

Increased expression (257):
APOH, ZNF221, SP7, ZAN, KCNE1, OLFM4, FLRT3, PLCD4, INSM1, SPHKAP, IFITM10, NPFFR1, KCNF1, RTN4RL1, RASSF10, CARD6, FAM167B, PTGDR2, OR1F1, PSORS1C1, RALGPS1, FAM216B, SIX3, S100Z, ALDOB,
GOLGA8H, SLC22A11, SLC35G5, MUC6, MILR1, CD40LG, P2RY8, OR4F17, NPAP1, NTRK1, ZSCAN5B, PLVAP, LAPTM5, CD6, EPB42, HES3, PTGER3, TMEM88, MUC22, B3GNT6, ATOH8, AVP, MYO1G, HMX3, IKZF3,
AIPL1, TRPV5, TCAF2, NCF1, TCHH, SLC25A41, CXorf65, VSX1, OR2AG1, CEP295NL, BATF, XCL1, MUSK, CHRNB3, DPF3, ZC3H11C, CLDN16, ACER1, OR2T8, PKD2L1, MIOX, MYPN, FCMR, LY6K, ARMCX5-GPRASP2,
ABCA9, GPX5, H2BC1, LINC02268, ZNF593OS, SRARP, CTXND1, TMEM238L, GLYATL1B, MPIG6B, AJM1, CCDC198, PLAAT4, HNRNPCL1, MS4A3, MROH5, ARMS2, TBX4, MYH13, BHLHA9, LOC124901872, FCGR2A, IL31RA, OR2J1, CHRD,
PCDHB11, EXOC3L1, CDSN, CCDC42, DYNAP, HNF1B, ACE2, GPR84, ZAR1L, SAMD11, OPN4, IL1RN, CDKN2C, RGS9BP, LAIR1, TIGIT, LRRC32, SPAG11B, CMTM5, AMN, SHISA8, NR5A1, HSPB2, MYLK2, MYADML2,
SCLY, ACSM4, TYR, POU4F1, PLA2G2C, KCNA2, PARVG, C8G, NIM1K, TMEM207, VWA3B, IL40, TBC1D10C, ISL1, LCN9, IL1B, CXCR5, UBQLNL, CNGB3, TESPA1, CHRNA6, HK3, CHIT1, GP5, TCEA3,
MC5R, PLGLB2, KCNU1, GCNT3, CHRDL2, SLITRK1, FOXS1, GALNT5, MNX1, PHOX2A, CD33, PSD2, GALP, ITGAM, CCDC87, NKX2-8, SLC10A6, KIAA1755, LVRN, GCSAML, RP1, POTEA, LST1, FKBP1C, MEPE,
TTC36, GOLGA8J, CPN2, ANXA1, ANXA8, ARHGAP8, RBM20, SFXN2, CLK3, NRG2, DPP10, PVALEF, LOXL4, NPM2, MBD2, ZNF267, BCAT2, IGBP1, PRKD2, ASXL2, SYT11, MTMR11, ECM1, NOTCH4, EIF4ENIF1,
SEMA4G, DUSP19, HDAC7, IVNS1ABP, GALK2, BCL2, COX7A1, CCDC92, ELF4, KCNJ13, PCDHGC3, C10orf105, RAB39A, DDX19A, CD200R1, MFGE8, MIPEP, EFHD1, RANBP3, SLC33A1, DBF4B, CALCA, SLC4A8, CXorf38, C16orf89,
PTPRN2, ZNF649, ZC3H12B, SMYD5, SLC7A7, RYBP, C6orf120, ITPKB, FPGT, TCOF1, KAT14, ITM2C, SLC30A9, APOLD1, GNL2, RBM15, KDM1A, STAU2, CEMIP, AP3S1, RNF31, SLC35A1, KANK1, FBXL6, ESRRG,
TRAK1, PARP9, ZNF133, PNPLA3, RPS18, TXNRD2, SYBU

Decreased expression (118):
BBOF1, C19orf38, TAS2R31, ABCA2, OLFM3, PPP1R1B, LTF, F7, ARSA, EFCAB3, ABHD1, GLRA3, TGM1, TMEM121, C17orf78, ZNF396, ZNF446, PXDC1, CCDC83, EPOP, SACK1A, SLC6A1, SIAH3, PARP3, XIRP2,
LRTM3, PTPRQ, ARHGAP15, ADTRP, CCNA1, AMER2, FAM167A, NUDT19, CLEC2L, CD163L1, WSCD2, ADGRL3, UBE2E1, MCAT, CCDC22, MDM4, DPP7, ZNF714, FBLL1, PLOD1, HEY1, TSHR, C16orf54, IPO7, INTS9,
CFAP90, VSTM2B, CLTRN, MMADHC, FAF2, TRIM24, CHM, DHRS7B, SFPQ, ARPC3, MTA1, POLR2C, GPAT3, ACVR1C, CISD3, PEX13, ABCC1, ZNF426, COPA, LINC02798, H4C1, OR4D1, FGF11, VTA1, CCDC33,
UGT8, TMEM43, ADRB2, SPMIP3, FEM1C, CHCT1, PRCD, MLF2, NDUFS8, NAV3, DENND10, ZNF124, GABRB1, LRRTM1, STRIP1, MIB2, NCR3LG1, GALNT1, PDGFRA, RMND1, CYBRD1, ZNF879, POLR1A, NR6A1, KCNK17,
FLYWCH2, CRAMP1, SCOC, CHST9, TUT7, SCCPDH, ZNF592, NLGN4X, CD302, ZBTB37, USP6, BUD13, LSS, WDR24, ACO1, TLCD3B, CBS, RCE1
